Organism: Homo sapiens
Source: Enrichr library LINCS L1000 Chem Pert
Set type: genes differentially expressed after treatment with a drug or compound
Resource: https://clue.io/

Up-regulated or higher (29):
ADAMTS8, ADCK2, ADCY2, APMAP, BIRC3, CCKAR, CDC14B, COCH, CRBN, DOCK6, DPYSL4, DTNA, EPB41L1, ETF1, GAPDH, GPC4, GPRASP3, HAVCR1, IFNA2, IGFBP1, IL22RA1, IMPDH1, KCNJ5, KLK10, NPY,
NRP1, WASHC3, ZFAND5, ZWILCH

Down-regulated or lower (29):
ACOT7 AKR1C1 ALDH9A1 ALDOA APOC4 BAHD1 BAX BCL11A CASP6 CCND3 CDK2 CLEC1B COL8A1 DHRS2 EML3 FMO2 GZMK HNRNPH2 KCND3 KCNS1 LYRM1 NHLRC2 NOSIP PCLAF PRB1
RETREG2 RFX5 SNTB2 ZNF821

Gene list: CPC002 VCAP 6H-u-0126-10.0
